Organism: Homo sapiens
Source: CM4AI KOLF21J CRISPRi Gene Perturbation Atlas, Harmonizome

Up-regulated genes (265):
ABCA12, ABCB1, ACP4, ACTC1, ADAMTSL5, ADGRG1, ADSS1, AIFM1, AMDHD1, AMHR2, AMIGO3, ANKRD53, APOH, APOL6, ARHGAP40, ARHGEF37, ARHGEF39, ARL13A, ARR3, ASCL2, AVP, AVPR1A, AZI2, BATF, BLNK,
BLOC1S6, BTG4, C11orf86, C22orf31, C3orf22, C9orf57, CACFD1, CAPN8, CAPSL, CARNS1, CATIP, CATSPER3, CBFB, CBY2, CCDC166, CCDC47, CCDC83, CD79A, CDCP2, CDKN2B, CEPT1, CERKL, CH25H, CIBAR2, CIMIP2C,
CIMIP7, CLCA1, CLEC4D, CLIC5, CNGB1, CNIH4, COL6A5, CSNK1G1, CXCL13, CYP3A43, DBNDD1, DBX2, DDR1, DENND1B, DENND2B, DIPK1C, DIRAS2, DIS3L, DNAJB9, DSG3, DUSP10, ELAVL4, ELFN1, ELMOD2, EPO,
EPS8L3, EXOC3L1, EZHIP, FABP9, FAM161B, FAM180B, FAM186A, FAM209A, FAM216B, FCER2, FFAR4, FOXL2, FPR1, FRAT2, FZD2, GABRA1, GADL1, GATA5, GBX2, GCM2, GIPC2, GJB3, GJB5, GLP2R, GPR150,
GPR78, GPX5, GRM6, GYPB, HAUS2, HRG, HS3ST6, HSPA1L, IDUA, IGFL3, IHO1, IL26, INHBC, INHBE, ITK, IZUMO1, IZUMO3, KCNA1, KCNK7, KL, KLRK1, KMO, KRT24, KRT81, LANCL3,
LIPK, LMO1, LRG1, LSMEM1, MAGEB17, MCHR2, MDFIC2, MGP, MMP10, MPPE1, MROH5, MRTFA, MSX2, NAB1, NCOR2, NFE2L2, NKAPL, NLRC3, NMUR1, NOG, NT5DC4, NTRK2, NTSR2, ODF1, ODF4,
OPRL1, OR1I1, OR2AG1, OR5A2, OR5B12, OR5B2, OR8D4, OTC, OTOP3, PABPC1L2A, PALMD, PAPOLB, PARP11, PATJ, PAX5, PBOV1, PCDHA1, PCDHGA4, PCDHGB4, PCSK1, PDCD1, PDIK1L, PELI1, PGCKA1, PHOX2A,
PKD1L2, PLEK2, PNMA6F, PNPLA1, POF1B, POLD4, POLR1E, POP5, PPP1R12C, PPP1R3G, PRAM1, PRMT2IP, PRODH, PRRT1, QRFP, RAB33A, RASD1, REN, RHBDF2, RHO, RNF122, ROM1, RUBCNL, SCRG1, SCRT2,
SERINC4, SERPINA11, SIDT1, SLC17A8, SLC24A2, SLC25A27, SLC25A47, SLC30A4, SLC45A2, SLC46A2, SLC52A1, SLC6A13, SLC9A3, SMC1B, SOS1, SPAG6, SPEM1, SPINK4, SPRN, SRXN1, SSTR5, STEAP4, STING1, STK26, STON1,
STYXL2, SULT1A1, TAPT1, TAS2R9, TBC1D26, TBCE, TBX3, TCFL5, TFEC, TH, TLDC2, TM4SF1, TM4SF19, TMEM184A, TMEM238L, TMEM276-ZFTRAF1, TMPRSS4, TNFRSF9, TPM3, TRIM10, TRMU, TSPAN1, TULP4, TYW5, UBE2E2,
UBE2QL1, UCP1, UNC45B, VEGFD, VPREB3, VPS50, VWA3B, WBP2NL, WWP1, ZBP1, ZBTB25, ZNF138, ZNF521, ZNF644, ZPBP

Silenced gene: ZNF718
